Thymus Generates Γδ Lin28B-Dependent GSE128163 6
Homo sapiens, Enrichr library RNAseq Automatic GEO Signatures Human

Study: GSE128163
Set type: genes differentially expressed between conditions of a GEO RNA-seq study

Up-regulated or higher (250):
TUBB6, ICOSLG, SOX4, NME4, FAM110A, SOX5, HOXA7, CCR9, LIAT1, ADAMTS1, ADARB1, RASGRF1, TNRC18, DTD1, NRROS, AL354822.1, SPRY4, PALD1, ANKRD20A11P, FXYD6, PLCG2, OS9, DUSP23, LAMA3, GBP2,
ARHGAP29, GTF2IRD2B, ANKRD20A8P, GPRASP1, GPR183, MRAS, CACNA1C, RUNX1, RAB43, KIAA0513, ARMH1, GXYLT2, C11orf96, BEX2, NR4A3, CRACD, IRGQ, RADX, TVP23C, SLC66A2, ZNF114, KLF9, TAS1R3, TPM4, WASH4P,
MARCKSL1, CHN2, CDK14, TRAC, ZBED2, EGR3, BHLHE23, MPG, RP11-849F2.7, AC145212.2, RP11-75L1.2, EMID1, CTTN, B3GALT4, RPL9, WDR88, SCARB2, AC008074.1, SLC2A4RG, ZNRF1, TMEFF1, TMEM175, ZNF93, EPHB6, RP11-12A20.6,
IL18, ATP9A, HCST, BBLN, PDCD1, MYB, DBH, PHLPP1, SLC16A14, NSMCE1, GEM, PCSK6, SEMA4D, GHDC, NFIC, CD72, H2BC11, TRAV29DV5, ZSCAN18, RHOBTB1, C2orf42, TTC24, SPSB1, SERPINB8, NKPD1,
PPP1R16A, PPP1R37, RP11-561B11.2, HOXA3, VPS16, WWC1, AC097374.2, GOLGA8F, ATP1A3, AKR1C3, HDAC5, RTP5, CLEC11A, TEKT4P2, RBM38, FRAT1, RAB15, BACH2, RINL, ADM2, L3MBTL4, RIMBP3B, CREB3L3, PLAUR, NDST3,
ZFPM1, MTCL1, TXNRD3, MYO7A, GAS7, AP000687.1, C7orf25, PPDPF, BEX4, FAHD2CP, EPOR, TPST1, TMEM26, PIF1, WT1, RERE, IRF2BP2, FZD3, THEMIS2, DORIP1, CSNK1E, HPCAL1, FGFR1, NFIL3, KIF21A,
ELFN1, YPEL1, PPARG, EPHX2, PTPN6, PIWIL4, H3C11, SAMD10, LAT, GTF2H2B, MSRB3, CDH2, IGHM, CCDC183, ARID5A, GFOD1, NPIPB9, BMPR1A, PLEKHG2, UACA, FIG4, SMIM24, FGD6, HOXA10, IDUA,
SARDH, PRDM8, CTBP2, ATAT1, TXLNB, TRDJ4, ZNF433, TRDJ2, DBN1, WASHC2EP, GNG4, SCAMP5, FRY, IFITM10, NAB2, TOX2, DCHS1, COMMD3-BMI1, ZBTB8A, DPF3, DDAH2, DDX10P1, FAM86EP, AC141586.5, BX004987.1,
CSTB, SACK1G, PHF19, AC245100.1, HOXA9, PPM1F, STAG3L1, ZNF438, JARID2, KCNQ3, ISYNA1, HLA-DOA, MAP7, H2AC20, CIRBP, HOXA5, SLC45A4, MVB12B, KCNJ2, PEX11G, RAPH1, PMS2P7, MTUS1, NFATC1, GBP1,
PLA2G4B, CRIPAK, TRDV1, SPECC1L-ADORA2A, GOLGA6L7, TMEM198B, FAM117A, C12orf42, ATL1, RGS3, ABTB3, SPDYE11, ETV5, CBS, CD6, TMEM200A, VWA5A, PKD1P1, SERPINE1, C8orf58, GOLGA2P7, LGALS9, AD000671.6, PLXNB1, RNF130

Down-regulated or lower (250):
IL15RA, ANKRD33B, CRYZ, NID2, ANK2, AKAP6, FREM3, NACA4P, GOLGA2P11, AC068533.7, SUSD3, PDE3A, ACVR2B, LTB, PTPRK, SLIT1, MAL, ANXA5, SCRN1, EML4, CDKN2B, CTTNBP2, FAM171A1, PPIAP22, WDR5B,
HSPA2, CA6, KPTN, SLCO3A1, RIMS3, ARHGAP24, DCBLD2, GLRX, JCHAIN, KAT2B, GIMAP4, FDXR, SLC4A10, IGF2BP1, IGF1R, EFCAB13, RASSF6, DYRK2, TLR7, ENAH, USP24, PLPP3, AFDN, MEGF6, BRMS1L,
NAMPTP1, ADGRG1, PRR4, APOBEC3H, GPRASP3P1, ACKR3, AC233755.1, TSC22D1, MAGI3, CD200R1, SAMSN1, RPS10-NUDT3, MTRNR2L3, GPD1L, PACSIN1, RP11-111K18.1, TREML2, RASA3, DCAF6, RAG1, PLAG1, SYCP3, SYT1, CCN5, TJP2,
SLC35F3, TENM4, ZBTB16, RPL9P8, EBF1, LCT, LPAR3, ARID3A, CCDC144BP, FBN1, SCG5, SYNGR1, AR, PDGFRB, PLEKHG1, CD93, REV3L, LOC102724560, CSF1, JPH1, SRGAP2C, ATP1A1, IGHV3-36, RFLNB, RALGAPA1,
APP, TSHR, RPL7AP11, ATP6AP1L, PHLDB2, MXI1, ZNF521, TAF4B, AP000344.4, LINC01347, CISH, TMEM63A, MXD1, MYO18B, RP11-288H12.3, PTPRB, NOTCH2, CTD-2535L24.2, FAS, EIF2AK4, CD8B, CCNI2, RBFOX2, SMG1P4, SPRY1,
CDH23, GALM, VPS13C, IGHVIII-38-1, BMS1P17, SOCS3, MAP1B, COL25A1, RDH10, DPP4, CFTR, ROBO1, MPDZ, ARHGAP5, IGHV1-46, RP11-18B3.2, GP5, IL32, BCL2L14, CD8A, FHIT, CMBL, ACP6, MYH10, TNFRSF10B,
LRIG1, PPP1R1C, FN1, ATXN1, PKP4, ANAPC1P1, GAPDHP42, CHRNA6, POTEI, NPIPB6, DOCK9, ATXN7L1, MYO5C, DEFA8P, COL5A2, AEN, WASF1, NT5M, RP11-507K12.1, TRIP6, PCDH10, EI24P2, HSP90B2P, TC2N, GNPTAB,
LIMS2, MBOAT2, ANKRD36BP2, FBLN5, TNFSF4, TAFA2, TNFRSF10A, BCL2L11, EFNB2, DNAJC18, PABPC4L, OXNAD1, ADAM22, EEF1A1P5, AC004057.1, RORA, SLC25A23, PAM, CXCR6, AC013461.1, AL513412.1, FAH, TIMP3, OR10R3P, CYP4F3,
GIMAP8, H2AC15, PTGDR2, ELFN2, ACTA2, PYHIN1, OR10R2, CCDC141, PAX8, SLC43A2, ARHGEF11, HNRNPA1P59, ENPEP, DICER1, GIMAP5, RP11-177C12.4, IGHV3-38, TTC9, PRR5, FRMPD2, APIP, PDE1A, SLC8A1, RGCC, AL928654.7,
KIAA0040, GIMAP6, CORO2A, LRRK2, RAG2, REXO2, SERPINF1, EGLN3, TMT1A, PLGLB2, SCN7A, KALRN, PEG10, CDH1, EDA2R, OGN, PRKCA, RP11-271C24.3, USP32P2, IGF2BP3, ITPR2, PLXNC1, NEIL2, ZDHHC9, ROBO2
